Enhancement Lymph Tlr9 Mgn1703 GSE130307 1
Homo sapiens, Enrichr library RNAseq Automatic GEO Signatures Human

Study: GSE130307
Set type: genes differentially expressed between conditions of a GEO RNA-seq study

Up-regulated or higher (250):
ST6GALNAC4, SUPT5H, WDR45B, AKAP10, ARHGEF1, RMDN3, ADA, IFI6, PPDPF, RNF126, TRABD, RARA, ZNF384, TBC1D9B, RASSF7, MAEA, SCAND1, GPAT4, NAPSB, EIF2AK2, ITGAX, PRKD2, ADAM8, CMPK2, RP11-468E2.4,
HSPA1B, RSAD2, THOP1, HELZ2, LAG3, C11orf24, SUGP2, UNC93B1, PHF11, FBXW5, HERPUD1, TNIP2, SLC20A1, IFI44, NDOR1, PIM2, SLC37A1, GPR137, TRA2B, IRF7, SMG5, TPRA1, CHPF2, SLC17A9, PSMD8,
MVD, EDC4, SLC3A2, CARD11, IRF8, NDUFS7, YDJC, ATP13A1, MRPL58, COL9A2, MCOLN2, AMDHD2, CPSF1, SYNGR2, SAMD9L, HDAC10, SNRPA, SLC25A1, ZBTB32, RBCK1, CHLSN, MRPS2, ARHGAP4, CCNL1, LY6E,
NOC4L, MIF, H2BC21, TCIRG1, STAT1, MAP3K8, OGFR, SLC75A1, XAF1, DBNL, ANAPC2, SLC4A2, IFI27, MYD88, STK40, IRF5, PRMT2IP, MX1, SLC35B2, COQ9, PARP10, TRPC4AP, TRMU, IVNS1ABP, MFSD2A,
ADPRH, VARS2, TMEM183A, DHX37, HSPA1A, RAB24, H2AC18, RNF123, NCDN, DTYMK, UNC119, CASP9, IRF9, LSS, HGS, DVL2, RRP1, SLC25A4, TDRD7, PHRF1, AP5Z1, FH, PTPN1, FAAP100, TMEM131L,
ARL6IP4, YJU2B, SBDS, ATP6V0C, USP19, SBDSP1, SLC2A6, LRRC56, DNAJB1, DCXR, RELL2, FARP2, CTSH, PPP6R1, RALGDS, SIVA1, YIF1A, HIP1R, TUBGCP6, SF3A2, MICAL1, RABEP2, DOK3, ZFP36, DHTKD1,
SNRNP70, NXT1, PTPRCAP, SH3RF1, DCUN1D5, TSPAN3, GOLGA1, NADK, SNRPA1, PPP1R15A, ARRDC1, CUL7, SPSB3, FOS, UNC13D, SREBF2, SHFL, SHKBP1, ARF5, SPPL2B, CYB5R3, PTBP1, NME2, SURF2, WASHC2C,
POU2F2, TNFAIP3, SH3TC1, OAS3, PFKFB3, GK, WDR18, LMF2, TELO2, CALR, RHOT2, CYBA, MCM2, NR4A1, TSPYL4, SLC44A2, SCYL1, P2RX5, AKAP17A, RNASEH2C, PNKP, AKAP8, TRIP6, COX5A, IFIT3,
TMEM214, GALK1, FGR, RBM33, LRCH4, IFI44L, MEF2B, FLNA, VARS1, STX11, GUK1, DHX16, JTB, CSRNP1, IFRD1, NOD2, ARHGAP45, TEPSIN, FRMD8, TBCB, SLX1A, DPP9, OAS1, EMC9, TRMT2A,
LENG8, HERC6, ALOX5, HAUS5, PDLIM7, RAB11B, ZBTB17, GPS2, ADCK5, BRD2, TBC1D10C, RNF31, MRPL9, SLC25A39, IFIT1, TAF1C, TYK2, TMEM179B, CYBC1, WASH7P, DNASE1L1, MANF, EPSTI1, AC093838.4, U2AF2

Down-regulated or lower (250):
AAK1, ABCD2, AC069542.1, AC107081.1, AC138517.6, ADH4, ANKH, ANKRD61, AQR, ARB2A, ATL3, ATP2B4, ATP5PDP4, ATP7A, AVL9, B3GALNT1P1, BBS12, BBS9, BCAM, BCL11B, BCL2, BHMT2, BMPR2, BPNT2, C12orf60,
CAMSAP2, CASP14, CBX5, CCDC121, CCDC40, CCNB3P1, CCR4, CD163L1, CD2, CD3G, CDKL5, CHP2, CLCN3, CLOCK, CMTM7, COMMD6, CPAMD8, CPD, CPT1C, CTD-2206N4.4, CTD-2287O16.1, CTSV, CUBN, DAPK2, DHFR2,
DHX57, DNAAF10, DPYD, DUSP19, DUXAP7, DYDC1, DYRK2, EBPL, EEF1A1, EEF1A1P11, EEF1A1P13, EEF1A1P9, EEF1AKMT3, EEF1B2, EEF1G, EIF3L, EIF4B, EIF4E3, EYS, FBLN1, FBXO3, FGD5, FOCAD, FRMPD3, GAN,
GGT6, GIMAP2, GIMAP5, GNPDA1, GSPT1, HS3ST3B1, HSF2, HTN1, HTRA4, IFT54, IGFBP2, IGIP, IL23R, INSYN1, INTS2, ITIH5, KANSL1L, KCNH6, KLC3, KLK10, LIX1L, LRBA, LRRC58, LRRC75A, LRRN4CL,
LYRM7, MEGF11, MIR9-1HG, MLANA, MLEC, MPZL3, MT-CO1, MTRES1, MYO5B, NAP1L2, NF2, NOCT, NRP1, NT5DC3, NUDT19, NUDT4, OLA1P3, OPA3, OSGIN2, PAFAH2, PAM, PCDHB1, PDCL, PEX11A, PIGK,
PKD2L2, PLCE1, PLCL1, PLEKHA3, PPP5D1P, PRKCA, PTPN14, PURA, RAB21, RBM20, REST, RNF222, RP1-179N16.3, RP11-123C21.2, RP11-213G2.3, RP11-270M14.1, RP11-296O14.2, RP11-333E13.4, RP11-572P18.1, RP11-58E21.1, RP11-624J6.2, RP9P, RPL10, RPL10A, RPL15,
RPL18P10, RPL19, RPL21, RPL23AP42, RPL27, RPL30, RPL31, RPL34, RPL37, RPL38, RPL39, RPL4, RPL5, RPL7, RPL7A, RPS10, RPS11, RPS12, RPS13, RPS14, RPS15A, RPS17, RPS18, RPS20, RPS25,
RPS27A, RPS29, RPS3, RPS3A, RPS6KA3, RPS8, RPSA, RPSAP6, RSL1D1, RUNX1, SBSPON, SCNN1A, SESN3, SLAIN1, SLC13A4, SLC25A30, SLC60A1, SNX16, SPINK9, SPPL3, SRGAP3, SSH1, STT3A, TACC2, TAF9B,
TAOK1, TESMIN, TGFBR1, TMC2, TMEM14EP, TMEM68, TNFRSF11B, TOR1AIP2, TRAJ28, TRAJ32, TRAJ33, TRAJ41, TRAJ56, TRAV12-1, TRAV12-2, TRAV13-2, TRAV3, TRAV30, TRAV36DV7, TRAV39, TRAV9-2, TRIM13, UBA52, UBN2, VENTXP4,
VGLL3, WDR82, YPEL2, ZMAT3, ZMYND11, ZNF14, ZNF157, ZNF230, ZNF234, ZNF239, ZNF271P, ZNF286A, ZNF443, ZNF470, ZNF471, ZNF506, ZNF570, ZNF571, ZNF630, ZNF708, ZNF709, ZNF788P, ZNF790, ZNF823, ZNF829
